Klf2 proB-cells knockout GSE73560
Mus musculus, Enrichr library RNA-Seq Disease Gene and Drug Signatures from GEO

Study: GSE73560
Set type: genes differentially expressed between conditions of a GEO RNA-seq study
Resource: http://www.ncbi.nlm.nih.gov/geo/

Up-regulated or higher (499):
Acap1, Acin1, Actb, Actg1, Actr3, Adam10, Adgre5, Aff1, Aff3, Akap12, Akap13, Akna, Akt1, Aldh2, Ankrd11, Ankrd13a, Anp32e, Apobec3, Arhgap17, Arhgap30, Arhgap45, Arhgdia, Arhgdib, Arhgef1, Arid1a,
Arid1b, Arl5c, Atp13a2, Atp1b1, Atp2a3, Atp5f1a, Atp5f1b, Atxn2l, B2m, B4galt1, Bach2, Bag6, Baz1b, Baz2a, Bcl7a, Bcr, Bicra, Birc6, Blk, Blnk, Bptf, Brd2, Brd4, Btg1, Btg2,
C1galt1, Cacna1e, Calm1, Calm2, Calm3, Calr, Cap1, Ccnd3, Cd19, Cd22, Cd24a, Cd37, Cd72, Cd74, Cd79b, Cd93, Cdc25b, Cecr2, Cep250, Cep85, Cerk, Cfl1, Chd3, Chd4, Chd9,
Chst3, Cic, Clic1, Clint1, Cltc, Cnot1, Cnp, Cntrl, Col5a3, Colgalt1, Coro1a, Coro7, Cplx2, Cpm, Crebbp, Csk, Ctbp1, Cux1, Cxcr4, Cyfip2, Cyth1, Nopchap1, Tmem131l, Dbnl, Ddb1,
Ddx17, Ddx39b, Ddx5, Ddx54, Ddx6, Dgkd, Dgkz, Dhx9, Dnajc7, Dnmt1, Dock2, Dock8, Dok3, Dync1h1, E2f2, Ebf1, Eef1a1, Eef2, Ehmt2, Eif3a, Eif4a2, Eif4b, Eif4g1, Eif4g2, Eif4g3,
Eif4h, Eif5a, Ep400, Etnk1, Ets1, Ewsr1, Ezh2, Fam107b, Fam193b, Fam53b, Fcho1, Fcrla, Foxp1, Fryl, Fth1, Ftl1, Fus, Gabpb2, Gapdh, Gas7, Gdi1, Gigyf1, Git2, Gm10275, Atp6-ps,
Uba52rt, Gm15500, Gm21596, Gm42927, Gm5641, Gm8797, Gm9800, Gm9843, Gnai2, Gnas, Gpam, Gpd1l, Gramd4, Grk2, Grn, Gse1, H2-D1, H2-K1, H2-Q4, H2-Q5, H2-Q6, H2-Q7, H2ax, H2az1, H3f3a,
H3f3b, Hba-a1, Hba-a2, Hbb-bs, Hcfc1, Hcls1, Hdac5, Hdac7, Herpud1, Hip1r, Hipk1, Hjurp, Hmga1, Hmgb1, Hmgb2, Hmgn2, Hnrnpa1, Hnrnpa2b1, Hnrnpa3, Hnrnpf, Hnrnph1, Hnrnpk, Hnrnpl, Hnrnpm, Hnrnpu,
Hnrnpul1, Hnrnpul2, Hsp90ab1, Hsp90b1, Hspa8, Huwe1, Ighm, Igkc, Iglc2, Ikzf1, Ikzf3, Il7r, Inpp5d, Ints1, Iqgap1, Irag2, Irf4, Irf8, Itpr3, Ivns1abp, Jun, Jund, Kdm3b, Khsrp, Kif21b,
Klf13, Klhl24, Klhl6, Kmt2a, Kmt2b, Kmt2d, Laptm5, Leng8, Lgals9, Limd2, Lmnb1, Lmo4, Luc7l2, Ly6d, Ly6e, Lyn, Macroh2a1, Man2a2, Map3k1, Map4k1, Map4k2, Maz, Mbnl1, Mcm7, Mdm4,
Me3, Med13, Mef2d, Miga1, Mki67, Mknk2, Mlxip, Mprip, Msn, mt-Atp6, mt-Co1, mt-Co2, mt-Co3, mt-Cytb, mt-Nd1, mt-Nd2, mt-Nd4, mt-Nd5, Mta2, Mtss1, Myb, Mycbp2, Myh9, Mylip, Myo1c,
Ncapd2, Nckap1l, Ncor1, Neil1, Niban3, Nipbl, Nisch, Noct, Nono, Nop53, Npm1, Nucleolin, Numa1, Nup210, Oaz1, Ogt, Pabpc1, Pafah1b3, Parp1, Pax5, Pcbp2, Pcna, Pde2a, Pfn1, Pgls,
Phf2, Pik3ap1, Pik3cd, Pip5k1c, Pkig, Pkm, Plcg2, Plekha2, Polm, Polr2a, Pou2af1, Pou2f2, Ppia, Ppp1ca, Ppp1r16b, Ppp2r5a, Ppp6r1, Prep, Prkcd, Prpf8, Prrc2a, Prrc2b, Prrc2c, Psap, Psme4,
Ptbp1, Ptk2b, Ptma, Ptp4a3, Ptpn6, Ptprc, Ptprcap, Rac2, Rack1, Rag1, Rai1, Rbm25, Rbm3, Rbm39, Rbm5, Rcc2, Rcsd1, Rere, Rgs2, Rhoh, Rpl10, Rpl10a, Rpl11, Rpl13, Rpl13a,
Rpl15, Rpl17, Rpl18, Rpl18a, Rpl19, Rpl21, Rpl23a, Rpl26, Rpl27-ps3, Rpl28, Rpl29, Rpl3, Rpl30, Rpl31, Rpl32, Rpl35a, Rpl4, Rpl41, Rpl6, Rpl7, Rpl7a, Rpl8, Rpl9, Rplp0, Rplp1,
Rplp2, Rps10, Rps11, Rps13, Rps14, Rps15, Rps15a, Rps16, Rps17, Rps18, Rps19, Rps2, Rps20, Rps24, Rps26, Rps27, Rps28, Rps29, Rps3, Rps3a1, Rps4x, Rps5, Rps6, Rps7, Rps8,
Rps9, Rpsa, Rsrp1, Rubcn, Safb, Safb2, Samhd1, Sbk1, Sema4b, Serbp1, Serinc3, Serinc5, Serp1, Sf1, Sf3b1, Sf3b2, Sfpq, Siglecg, Sipa1, Slc12a6, Slc1a5, Slc25a51, Slc38a1, Slc38a6, Smarca4,
Smarcc2, Snn, Snrnp70, Son, Sox4, Spib, Spns3, Sptbn1, Srcap, Srrm1, Srrm2, Srrt, Srsf1, Srsf3, Srsf4, Srsf5, Srsf6, Ssrp1, Stk4, Stmn1, Strbp, Sun2, Supt5, Syk, Syvn1,
Tcf3, Tcirg1, Tgfb1, Thrap3, Tifa, Tln1, Tmem164, Tmem72, Tmsb10, Tmsb4x, Tnk2, Tnrc18, Top2a, Top2b, Tpm3, Tpt1, Tpt1-ps3, Trim11, Trim28, Trp53i11, Trp53inp1, Ttyh3, Tuba1b, Tubb5, Txndc11,
U2af2, Uba1, Ubb, Ubc, Ube2i, Ubr4, Ubtf, Ucp2, Uhrf1, Unc93b1, Usp19, Vars1, Vpreb3, Wasf2, Wdfy4, Wnk1, Xrcc6, Ybx1, Ywhae, Ywhaz, Zc3h4, Zeb2, Zfp36, Zmiz2

Down-regulated or lower (499):
Mdk Gm9169 Fbxo47 GM10801 C1ra Trp53rkb Gm6899 Golga7b Zfp968-ps GM21738 4930535I16Rik H3c3 Gm18666 Gm3558 Gm6421 Gm12091 Prame62 Gm14681 1700028B04Rik Amer2 Neu4 Rpl7-ps7 Ctsk Hsf4 Rpl17-ps5
Gm5814 Gm26965 Gm8112 Ccdc146 Gm10509 P2ry14 Adcy4 Foxo6 Dlk2 Gata2 Gm30023 Ptgs1 H4c12 Gm29218 Doc2a Gm8775 GM10717 H2ac21 GM10800 Col1a2 Gm8250 Gal3st1 Eqtn Gm8225 Slc22a3
Ggh Slc18a1 Gm17174 Gm14416 Gm11841 Rpl30-ps8 Nutf2-ps2 Gm34248 Foxf2 Gm5921 Gm12918 Adh6-ps1 Gm10750 Gm7399 Mansc4 Gvin-ps2 Col1a1 Ankrd7 Hdac1-ps Gm7451 Grin3a Ryk Gm4297 Gm42420 Etv4
Cer1 Gm527 Gm2004 Edil3 Lsm7 Cntf Pet117 Gm12178 Gm8337 Gm6161 Nos1ap Gm29288 Lbp Idi1-ps1 Gm8502 GM29236 Sspo Gm10157 Il17re Gm10080 Gm21981 Camk2n2 Gm14305 Tmem151b Gm20422
Gm17831 Itgb5 4921513I03Rik Ctnnd2 Sp9 1810049J17Rik Oprd1 Cpa2 Cacnb3 Psg25 Adcy10 4930465K10Rik Lhx2 Clca3a2 Gm8451 Nrg1 Gm5259 Tmt1a3 Pin4-ps Smt3h2-ps4 Nav3 Irak1bp1 Hmgb1-ps2 Gm5111 Iigp1
Stx19 Gm12397 Rps19-ps3 Zfp593os GM10720 Col23a1 Dennd2b Gm14322 Padi6 Ankrd23 Phospho1 Cdh23 Gm5884 Gm13378 Gm20656 Rps12-ps19 Gm10033 Gm2163 Gm9945 Ighg1 Gm9726 Gm21182 Fscn3 Itga2 Gm20474
Foxl1 H2bc18 Apol7b Ccdc7a Csn1s1 Il1rl2 Kcna5 Eno2 Gm6039 Adamts8 Aknad1 Dse Lyplal1 Cd96 Gm12035 H2bc12 Gm6451 Gm8756 Lrfn1 Slc24a1 Erdr1x Smim10l2a Grin2c Gm3944 Gm7901
Npl Cdc42bpb Gm14117 Gm44973 Psma8 Fbln5 Serpina10 Dcdc2a Gm11539 RP23-417L14 Col25a1 Alms1-ps1 Fbxo43 Hsf2bp Gm2606 H2ac11 Gm21292 Gm28044 Npcd Gm13255 Sardh Gm4847 Gm5891 Gm18182 Lag3
Gm28303 RP23-414I24 Pak3 GM10719 P2ry1 Gm8935 Spag16 Zfp1003 Gm8412 H3c10 Gm42855 Gm12643 Pakap Gm12411 Sfta2 Filip1 Zfp931 H1f3 Gm12586 Lars2 Ppp1r14c Gm10662 Gm5644 Gm37108 Gm28844
Il24 Gm15836 Gm43720 Ttll9 Fabp3-ps1 Cxcl9 Gm12331 Rnft2 Gm3488 Mroh5 H3c6 Btbd18 Tex51 Gm4835 Gm7061 Hbegf Mettl21c Gpr161 Gm3724 Hnf1a Lamc2 Zfp93 Bambi Igkv4-72 Gm5867
Rpl5-ps2 Gm17214 Gm28749 Atp1a2 Ighg2c GM10718 Gm20547 Chst7 Rpl9-ps6 Gm18733 Sprn Jchain Gm11198 Gm11307 H4c3 Izumo1 Gm11847 Spata6l Jph1 Gm2244 Shroom4 Kcnn1 GM17305 Isl1 Opn1sw
Gm5859 Rps27a-ps2 Prss39 Coch Synpo2l GM10715 Gm4968 Myrf 9330132A10Rik Fam186b GM10721 Smarca5-ps Rab42 Rgs20 Dmrt2 Prr18 AC132444 Gm15546 Gm15464 Spx Abcb5 Mpp4 H4c4 Gm15197 Igha
Gapdh-ps14 Gm6652 Osbpl10 H4c17 Gm20662 Pcdhb19 Gm28374 Btn1a1 Gm12527 Kansl2-ps H3c15 Kcnk12 Rnase10 Rpl31-ps9 Gm4335 H2bc14 Gm2223 Sirpb1a Lhfpl5 Ltc4s Ptges3l Lrrc46 Gm14650 Gm5540 Scml2
Gm14292 Gm13121 Hykk Hcn2 Ces5a Gm16477 Gm27029 9830107B12RIK Gm7774 Gm8623 Cacna1i Bdh2 Cldn20 RP23-154H18 Gm15682 Gm8226 Paqr6 Gpr146 Gm15481 D130043K22Rik Cdk2ap1rt Gm9057 Galnt15 Pde8a 1700084J12Rik
Acsbg1 Fbl-ps2 Gm8349 AI464131 Gm6112 Rps18-ps3 Gm14269 Cd6 Rasl2-9 Gm13818 Rgs5 Gm14891 Gm28819 Gm5805 Gm11223 GM11168 Oxtr Gm11989 H3c13 Gm10250 Cdr2l Fmn1 Pdia2 Gm12036 Acsm2
Klf2 Tpt1-ps5 Vmn2r110 Phf21b Galnt6 Pcsk9 Gm5449 Gm14419 Igfals Cyp7a1 Dusp4 Rrh Ndnf Or55b3 Gm2076 Rgs6 Gm6430 Gm10642 Rplp1rt Rpl7a-ps2 Gm12889 Pramel60 Ceacam20 Josd1-ps Gm10182
Dnah11 Gm21974 Cds1 Mtrf1 P2rx5 Gemin4 Syn2 Podnl1 Osbp2 9130213A22Rik GM21798 H1f4 Gm15163 Mageb3 Gm8355 GM26602 Dgkg Rps13-ps1 H2ac7 Rps19-ps6 Rbm6-ps1 Zfp784 Shank2 GM10722 RP24-243J4
Gm13285 Ighg2b Gm10075 Gm9003 Tnfsfm13 Tmc1 RP23-145I16 Gm26980 Gm6443 Eif1ad19 Spic Gm13136 Gm13315 Ppfia4 Syngr3 Gpc6 Gm6829 Cfap46 Ugt1a5 GM17535 Atp2b2 H3c7 Kdf1 BC030499 Timcc-ps1
Clvs2 Rpl30-ps9 Gm13301 Gm6969 Gm3636 Chst1 Sall1 Mc1r Kcnip4 Gm10132 Amy2a5 Mmp15 Pou3f4 Gm9299 Gm6822 Gm16305 Cbx3-ps7 H2ac13 Gm43218 Gm8752 Tnip3 Gm16301 Slc45a1 Hba-ps4 Rpl12-ps1
Capns2 Jsrp1 Aspa Klf17 Spock3 GM20503 Rps6-ps3 A730015C16Rik Serpinh1 H2ac22 Tas1r1 Lrmda Gm13167 Gm17937 Npr3 Gm15459 Gm15421 Gm9027 Ighv11-1 H2bc26 Rpl36a-ps1 Tcstv2b Slc2a13 Srrm3
